# Genes Up-Regulated In Mbnl2 Binding Sites In Frontal Lobe From Myotonic Dystrophy 1 Patients Vs Healthy Controls GSE68890

Organism: Mus musculus
Source: Enrichr library HDSigDB Mouse 2021
Set type: gene signatures collected for Huntington's disease research
Resource: https://www.hdinhd.org/

Genes (37):
Adgrb1, Apex1, Arg2, Chsy3, Cul9, Ect2, Eif2ak3, Eola1, Ermap, Fbxl4, Ggt7, Inava, Incenp, Kcnd3, Kcnn3, Man2c1, Map3k4, Mrps35, Nppb, Pou6f2, Prkcg, Prr22, Pth2, Rab3c, Rarb,
Rnf14, Slc25a18, Slc9a9, Sppl2a, Thap12, Thoc2l, Tm9sf2, Tmem209, Trmt2a, Ybx1, Zc3h6, Zfand1

Study: GSE68890
